CPC016 NPC 24H-amodiaquin dihydrochloride dihydrate-10.0
Homo sapiens, Enrichr library LINCS L1000 Chem Pert

Set type: genes differentially expressed after treatment with a drug or compound
Resource: https://clue.io/

Up-regulated or higher (133):
- ABCA1 (ATP binding cassette subfamily A member 1)
- ABCA5 (ATP binding cassette subfamily A member 5)
- ABCA6 (ATP binding cassette subfamily A member 6)
- ABI2 (abl interactor 2)
- ACHE (acetylcholinesterase (Yt blood group))
- AGO2 (argonaute RISC catalytic component 2)
- AHNAK (AHNAK nucleoprotein)
- AIMP2 (aminoacyl tRNA synthetase complex interacting multifunctional protein 2)
- AKAP13 (A-kinase anchoring protein 13)
- AKR1C3 (aldo-keto reductase family 1 member C3)
- ALDH3B1 (aldehyde dehydrogenase 3 family member B1)
- ANK1 (ankyrin 1)
- ANKLE2 (ankyrin repeat and LEM domain containing 2)
- ANKRD2 (ankyrin repeat domain 2)
- ANO1 (anoctamin 1)
- ANO2 (anoctamin 2)
- ANTKMT (adenine nucleotide translocase lysine methyltransferase)
- APPBP2 (amyloid beta precursor protein binding protein 2)
- ATF4 (activating transcription factor 4)
- ATG9A (autophagy related 9A)
- ATP6V0C (ATPase H+ transporting V0 subunit c)
- ATRX (ATRX chromatin remodeler)
- ATXN10 (ataxin 10)
- AURKA (aurora kinase A)
- BBS4 (Bardet-Biedl syndrome 4)
- BBX (BBX high mobility group box domain containing)
- BCL6 (BCL6 transcription repressor)
- BOP1 (BOP1 ribosomal biogenesis factor)
- BZW2 (basic leucine zipper and W2 domains 2)
- CA14 (carbonic anhydrase 14)
- CACNA1G (calcium voltage-gated channel subunit alpha1 G)
- CACNA1H (calcium voltage-gated channel subunit alpha1 H)
- CACNB1 (calcium voltage-gated channel auxiliary subunit beta 1)
- CALM1 (calmodulin 1)
- CAMSAP1 (calmodulin regulated spectrin associated protein 1)
- CANX (calnexin)
- CBFA2T2 (CBFA2/RUNX1 partner transcriptional co-repressor 2)
- CCHCR1 (coiled-coil alpha-helical rod protein 1)
- CCND3 (cyclin D3)
- CFH (complement factor H)
- CHD1L (chromodomain helicase DNA binding protein 1 like)
- CHERP (calcium homeostasis endoplasmic reticulum protein)
- CHMP3 (charged multivesicular body protein 3)
- CLCA2 (chloride channel accessory 2)
- CLINT1 (clathrin interactor 1)
- CMPK1 (cytidine/uridine monophosphate kinase 1)
- CNDP2 (carnosine dipeptidase 2)
- CPNE3 (copine 3)
- CRB1 (crumbs cell polarity complex component 1)
- CREB3L1 (cAMP responsive element binding protein 3 like 1)
- CREBL2 (cAMP responsive element binding protein like 2)
- CRELD2 (CRELD disulfide isomerase 2)
- CTRB2 (chymotrypsinogen B2)
- CYP2A7 (cytochrome P450 family 2 subfamily A member 7)
- DBT (dihydrolipoamide branched chain transacylase E2)
- DDX60 (DExD/H-box helicase 60)
- DHRS12 (dehydrogenase/reductase 12)
- DLK2 (delta like non-canonical Notch ligand 2)
- DPF2 (double PHD fingers 2)
- DRP2 (dystrophin related protein 2)
- DSP (desmoplakin)
- DTNA (dystrobrevin alpha)
- ELK4 (ETS transcription factor ELK4)
- ERG (ETS transcription factor ERG)
- ERVMER34-1 (endogenous retrovirus group MER34 member 1, envelope)
- FAS (Fas cell surface death receptor)
- FCGR2C (Fc gamma receptor IIc (gene/pseudogene))
- FNDC3A (fibronectin type III domain containing 3A)
- G3BP2 (G3BP stress granule assembly factor 2)
- GCAT (glycine C-acetyltransferase)
- GLO1 (glyoxalase I)
- GNAS (GNAS complex locus)
- GZMK (granzyme K)
- HAVCR1 (hepatitis A virus cellular receptor 1)
- HDGFL3 (HDGF like 3)
- HIF1A (hypoxia inducible factor 1 subunit alpha)
- HSPA13 (heat shock protein family A (Hsp70) member 13)
- IFNA2 (interferon alpha 2)
- IGF2R (insulin like growth factor 2 receptor)
- IGFBP1 (insulin like growth factor binding protein 1)
- IL16 (interleukin 16)
- INVS (inversin)
- ITGA2B (integrin subunit alpha 2b)
- JAK3 (Janus kinase 3)
- KCND3 (potassium voltage-gated channel subfamily D member 3)
- KCNK7 (potassium two pore domain channel subfamily K member 7)
- KHSRP (KH-type splicing regulatory protein)
- KIF22 (kinesin family member 22)
- KLHL20 (kelch like family member 20)
- KPNA6 (karyopherin subunit alpha 6)
- KPNB1 (karyopherin subunit beta 1)
- KRIT1 (KRIT1 ankyrin repeat containing)
- LAX1 (lymphocyte transmembrane adaptor 1)
- LDLR (low density lipoprotein receptor)
- LEF1 (lymphoid enhancer binding factor 1)
- LHCGR (luteinizing hormone/choriogonadotropin receptor)
- LLPH (LLP homolog, long-term synaptic facilitation factor)
- LST1 (leukocyte specific transcript 1)
- MVB12B (multivesicular body subunit 12B)
- NFIB (nuclear factor I B)
- NFKBIB (NFKB inhibitor beta)
- NISCH (nischarin)
- NMT1 (N-myristoyltransferase 1)
- NR0B1 (nuclear receptor subfamily 0 group B member 1)
- NR0B2 (nuclear receptor subfamily 0 group B member 2)
- NUP188 (nucleoporin 188)
- OGT (O-linked N-acetylglucosamine (GlcNAc) transferase)
- OR7C1 (olfactory receptor family 7 subfamily C member 1)
- PIK3C3 (phosphatidylinositol 3-kinase catalytic subunit type 3)
- PKLR (pyruvate kinase L/R)
- PLSCR3 (phospholipid scramblase 3)
- PLXND1 (plexin D1)
- PODNL1 (podocan like 1)
- PRPF4 (pre-mRNA splicing tri-snRNP complex factor PRPF4)
- PYGL (glycogen phosphorylase L)
- R3HDM4 (R3H domain containing 4)
- RFX5 (regulatory factor X5)
- RNF34 (ring finger protein 34)
- SEC63 (SEC63 protein translocation regulator)
- SLC26A1 (solute carrier family 26 member 1)
- SNX6 (sorting nexin 6)
- SPIDR (scaffold protein involved in DNA repair)
- SYK (spleen associated tyrosine kinase)
- TACC2 (transforming acidic coiled-coil containing protein 2)
- TBXA2R (thromboxane A2 receptor)
- TFB2M (transcription factor B2, mitochondrial)
- TRAK2 (trafficking kinesin protein 2)
- WNT7A (Wnt family member 7A)
- WSB2 (WD repeat and SOCS box containing 2)
- WWC2 (WW and C2 domain containing 2)
- ZBTB35 (zinc finger and BTB domain containing 35)
- ZKSCAN5 (zinc finger with KRAB and SCAN domains 5)
- ZNF365 (zinc finger protein 365)

Down-regulated or lower (96):
ABHD6, KCNS3, ATP5MG, ZNHIT2, LINC01565, ST8SIA3, CDC14A, ITGA8, SUGCT, LINC00339, ALG8, BTF3P11, PTPRO, EDNRA, ATP2B3, BMP2K, EID1, PIN1P1, HGF, PTPN21, AASS, ACAA2, CAPNS1, DSC3, TMEM260,
P2RY2, LILRB3, LMO4, PPIL2, IL22RA1, CEP290, LGALS3BP, DTNA, TANC2, DNAJC6, TM9SF1, ALDH7A1, ALOX5AP, DDR2, RABEPK, NPHS1, TALDO1, BMP7, TRMT5, RBCK1, MTMR2, ARFGAP1, P2RY14, AK2, OAZ2,
SRCAP, FUBP1, CLIP1, FAM149B1, NOX1, ASGR2, ABR, ATP6V1G1, PRAMEF11, CLEC7A, CAPRIN1, AP1S1, COCH, KRT8P12, MARK1, KCTD14, E2F5, HSD17B12, FBXL6, ARSD, AFF1, APOC1, FAM153A, FKBP14, HYAL4,
CDX1, AIPL1, LBP, MSX1, RPAIN, DOCK6, MFNG, PPFIBP2, TAX1BP1, KLHL20, RBPJ, IDH3A, KLF6, HEMK1, EIF5A, SYDE1, ASAP3, ZNF787, RADX, ASMT, DNAI7
